Gene set: MGS1050 Murine C2C12 myotube 3h diff cycloheximide pretreated v WT GSE16992
Species: Mus musculus
Database: Enrichr library SysMyo Muscle Gene Sets
Study: GSE16992
Set type: genes differentially expressed in disease samples or models against controls
Resource: http://sys-myo.rhcloud.com/

Down-regulated or lower (74):
Klhdc3, Nras, Rpl12, Isyna1, Herpud1, Anapc5, Extl2, Praf2, Panx1, Uaca, Rnf145, Parva, E2f8, P4hb, Tnfsf9, Gltp, Tlcd3a, Pabpc1, Ptp4a2, Akt1, Spg21, Spcs3, Ak3, 2510009E07Rik, Mxd4,
Tsn, Sema4c, Mical1, Psma7, Pip4k2a, Snord104, Washc5, Clptm1l, Jpt2, Cemip2, Herpud2, Mgat2, S1pr3, Npc2, Ccng2, Ube2i, Sppl3, Maf1, Maged2, Cavin1, Glis2, Srpx2, Nsmf, Snn, Vdac1,
Tfrc, Fam20c, Gas1, Rpl15, Ptger4, Dnajc10, Fam13c, Tubb5, Olfm1, Mgp, Rab26os, Nap1l1, Atp8b2, Sesn3, Ank, Pdgfa, Nin, Sec61a1, Ptgis, Scd1, Bok, Tspan6, Phlda3, Zc3hav1l
